Tubacin
Homo sapiens, Enrichr library LINCS L1000 Chem Pert Consensus Sigs

Set type: genes differentially expressed after treatment with a drug or compound
Resource: https://maayanlab.cloud/sigcom-lincs/#/Download

Up-regulated or higher (248):
LYRM4, AGPAT5, NRGN, BNIP3, PRKCZ, RFTN1, MGST3, PTP4A2, NARF, SF3B5, PPFIA4, PDE8B, SLC25A36, CKB, MS4A1, PPP1CC, FJX1, HECA, NOSIP, ENAH, FAM8A1, OXTR, MKNK2, P4HA1, SERPINB9,
PHLPP1, TUBB2B, DHRS2, SOBP, DENND5A, EIF1AY, SELENOW, RSBN1, ADCY9, MAP2K1, HEBP1, ASCL1, HSPA14, TMEM14B, DHX40, MAGEB2, MXI1, SAMD4A, ZCCHC2, KDM3A, SFXN3, CYFIP2, ACSF2, LTA4H, CD9,
NUDT4, NR2F6, BNIP3L, HK2, SPATA2L, DUOX2, TRIM2, CCDC85B, CD22, NCAM1, EPN2, TNIP1, TMEM255A, PYGL, ITGA3, OXSR1, AQP4, SCGB1A1, TRAPPC4, ZBTB18, YES1, FAM162A, PCP4, DYNLT1, PLIN2,
PSMG2, UCP2, SOX11, IL1RAP, GOLGA7, ANKRD46, CEMIP, CCNG1, GLRX, PPP1R3C, EGLN3, MT1E, CNN3, SYT17, LGALS8, CCDC47, ATP5PD, SIX1, TMEM243, PPME1, MPC1, ITPR3, IER3, LDHB, ADM,
SLC1A1, PDLIM3, LRP4, PEX3, DHRS1, PFKP, SMARCD3, PLA2G15, SCPEP1, ANGPTL4, PEG10, ATXN7L3B, MT1G, DDIT4, FNBP1L, CHIC2, HSF2, BRD3OS, ABCF3, ARHGAP29, RNF128, ANKZF1, NPEPPS, PFKFB3, PRUNE2,
LIPA, NKX2-1, MLXIP, JMJD6, RRAS2, PKIG, AP3S1, IFI6, PGM1, BST2, PDK1, ARHGEF4, CCND3, WFS1, CEACAM5, TNKS, MPZL2, ISG15, EPB41L2, TOX3, HSDL2, PGK1, STX7, SLC2A3, WDR45B,
MAPK7, SLC9A6, PFN2, STC1, OPN3, WLS, RNMT, IMPA2, FMO5, IFI44L, NFIL3, CNOT8, TSEN34, ENO2, LDLRAD4, INSIG2, ST3GAL5, YEATS2, SLC2A1, MARK4, PTPRD, RALGDS, MNAT1, ZCCHC24, LAPTM4B,
SAP30, CXADR, SPARC, HK1, RPS4Y1, UBE2N, PHF3, FUCA1, PEX11B, ARL3, EFHD2, MBD2, UBE2L6, GSTT2, TOB1, TOMM20, SUN1, HILPDA, PIK3C3, CDK7, HOPX, IGFBP2, MYH10, TPD52, TMSB15A,
TSPYL5, IGFBP5, VAPA, BLCAP, PMEL, ATOX1, GNPTAB, POLR1D, MOAP1, MALT1, CDKN1B, PANK3, SERTAD2, NDRG1, ECI2, SGK1, FAM13A, ANXA6, CPNE3, TNFSF4, IFITM1, PLOD2, SPAG16, RRAGA, GM2A,
DPYSL3, TUBA4A, TIPARP, TXNIP, RAP1A, LMO3, SMAD3, SH3BP5, CDK2, DDX24, BLVRA, CCNG2, TSPYL4, NXN, TIMM9, FYN, MSH6, SFTPB, PRR7, ZNF395, ALDOC, CA9, GCC2

Down-regulated or lower (242):
A2M, ABCA8, ACKR1, ADGRL4, ADH1B, AGR2, AKR1B10, AKR1C1, AKR1C2, AKR1C3, AMMECR1, ANPEP, ANXA1, ANXA3, APOBEC3B, AQP1, ASNS, ASPN, ATF1, ATF3, ATF4, ATF5, AZGP1, AZU1, BAMBI,
BAZ1A, BBOX1, BGN, BHMT2, BICC1, BPGM, BTG1, C7, CA2, CALB1, CCL2, CCNB2, CCND1, CD36, CD93, CDKN2C, CEBPG, CFB, CHAC1, CKS1B, CLC, CLEC5A, CLIC2, COL14A1, COL15A1,
COL1A2, COL3A1, COMT, CPA3, CRYAB, CSF2RB, CSTA, CTSG, CX3CL1, CXCL1, CXCL12, CXCL2, CXCL3, CXCL5, CXCL6, CXCL8, CYP1B1, DCK, DCLK1, DDR2, DDX39A, DEFB1, DKK1, DNMT1, DSG3,
EDN1, EFNB2, EGR1, EIF5, ELANE, ELN, EMP1, ENG, ENPP2, EREG, EWSR1, F13A1, FABP4, FAIM, FASN, FCER1A, FGFBP1, FKBP11, FMOD, FOXM1, FRZB, FST, FXYD2, GABPB1, GABRP,
GAL, GEM, GPM6B, GPNMB, GRB10, GTSE1, GUCY1A1, GULP1, HDAC6, HMGCS1, HMMR, HOXB7, HOXC6, HSPA5, HSPA6, HSPH1, ID1, ID4, IGF1, IGFBP4, IGLL1, IL1R1, ING3, INSIG1, IRAK1,
ITGA6, JCHAIN, KEAP1, KIF4A, KLF6, KLK10, KRT14, KRT15, KRT16, KRT17, KRT19, KRT5, KRT6B, KRT81, KYNU, LAIR1, LAMA2, LAX1, LBP, LCN2, LDLR, LEPR, LTF, LUM, LYZ,
MAFB, MKI67, MMP7, MPDU1, MTHFD2, MYC, NCF4, NEFM, NFKBIA, NNMT, NPIPB3, NRP1, NXT2, ODC1, OLFML2B, PCK2, PCLAF, PCOLCE, PDZK1IP1, PENK, PILRB, PLAU, PLBD1, PLK1, PLK2,
PLTP, PLVAP, PMAIP1, PNP, POSTN, POU2AF1, PRC1, PRTN3, PTHLH, PTN, PUF60, RBM6, RBP4, RCAN1, RELN, RGCC, RGS5, RPIA, RRM2, S100A8, S100P, SCGB2A2, SELE, SENP6, SERPINB2,
SFRP1, SFRP4, SLAMF7, SLC1A5, SLC3A2, SLC7A1, SLC7A11, SLC7A5, SLIT2, SLPI, SON, SOX9, SPAG7, SPARCL1, STEAP1, STEAP3, STMN2, TACSTD2, TARP, TFF1, TFPI2, TGM2, THBD, THBS4, TIMELESS,
TM4SF1, TNFAIP6, TNFSF10, TPBG, TPSAB1, TPSB2, TPX2, TRIB1, TRIB3, TRIM29, TYMS, UBE2C, VCAM1, VTCN1, XBP1, XPOT, ZWINT
